Gene list: CRCGN017_MCF10A.WT.HP_24H:H13
Species: Homo sapiens
Database: Harmonizome dataset Carcinogenome Chemical Perturbation Carcinogenicity Signatures
Description: benzoin 100.46 um perturbation at 24 h in MCF10A.WT.HP (Carcinogenome)
Set type: small molecule perturbation
Association: gene-small molecule perturbation associations by differential expression of gene following small molecule perturbation
Measurement: gene expression by L1000 assay

Increased expression (12):
- SH3BP5 (SH3 domain binding protein 5)
- PACSIN3 (protein kinase C and casein kinase substrate in neurons 3)
- KDM5D (lysine demethylase 5D)
- EIF1AY (eukaryotic translation initiation factor 1A Y-linked)
- FBXO7 (F-box protein 7)
- APBB2 (amyloid beta precursor protein binding family B member 2)
- DDX3Y (DEAD-box helicase 3 Y-linked)
- TPD52L2 (TPD52 like 2)
- RAB31 (RAB31, member RAS oncogene family)
- TATDN2 (TatD DNase domain containing 2)
- LSR (lipolysis stimulated lipoprotein receptor)
- COQ8A (coenzyme Q8A)

Decreased expression (17):
C2CD5 TIMM17B ADH5 HMG20B SMC1A RGS2 SGK1 FAIM KDM5C PHKA1 KDM6A ZRSR2 SNX7 PUDP DNAJA3 CORO2A TOMM70
